Gene set: NEK6 knockdown 96h HEPG2
Species: Homo sapiens
Database: Enrichr library L1000 Kinase and GPCR Perturbations
Set type: genes differentially expressed after knockdown, knockout, mutation or overexpression of the named gene
Resource: https://clue.io/

Up-regulated or higher (300):
H4C13, SLC38A10, OR10H1, NUDT7, CR1, CNN1, PMS2P5, CEACAM1, LIG3, CCDC70, IFNA6, NIN, ATP1B4, NOL3, SLC4A5, NEDD4L, SSR3, CEMP1, INHA, ZNF528, NCAN, MYL7, APAF1, BAZ1B, SSH3,
RPL37, TRAF6, PEX12, NDUFS4, BRF1, ZBP1, CA14, PHAF1, THRAP3, MBL1P, SPAG11A, EIF3F, TASL, TUBBP5, TBCA, CTRL, PLXNA1, SF3B2, FKRP, GSTZ1, KLHL12, UBE2O, ABCC3, NOS2, KCNQ1DN,
CCAR2, SMAD2, PNLIPRP1, CDY1, HP1BP3, XAB2, PNLIPRP2, SCAP, PWP2, CACNA2D1, PITPNM1, NEUROG1, NXN, EIF3M, FOXD2, SRRT, TRIM15, DGKI, REST, LMTK2, MAP3K4, STAB2, LOC100130331, TREH, REG1CP,
PDX1, GOLGA2P5, IRF2BP1, KCNA5, MCPH1, TBC1D22B, OSGEP, TLR2, ABCD3, BIN3-IT1, CPEB1, ERC2-IT1, INPP4A, CYP2J2, TJP3, KCND3, PUS3, PLA2G5, ATP1B2, GNL3LP1, DDR1-DT, SLC30A9, MFAP1, PIP5K1A, GGTLC1,
PCDHA2, UCKL1, ATP2B3, GGT1, HIKESHI, EEF1AKMT2, PAX3, EFNA4, MAOB, DSPP, MAGEB3, TGS1, TPPP, CATSPERG, SMG6, RBBP9, SLC26A1, MT3, NEUROG3, MCAT, BRD7, KRT8P12, THSD7A, LHX2, ELP4,
ZNF79, ARID3A, LILRP2, LSM7, TPRA1, GRIN2D, DDX49, APC, CCIN, PRICKLE3, NLRP2, ZNF280B, NGB, CNNM4, ACOX1, NDUFB7, EPB41L5, TRIM26, NCBP2, ARFGAP1, GATC, SLC8B1, SULT4A1, STRN4, TRBV10-2,
BACE2, CCDC134, RGS4, FUT8, LOC100130741, GP6, FOXN2, HSD3B1, SIPA1L1, KRT8, ANKS1B, XPNPEP3, GPR88, TNKS, FCAR, NFKB2, KHDRBS3, ADAR, PPP1R37, SPATA1, ADAM3A, SLC26A3, CHST8, PACSIN2, BAG5,
SAMD14, AMFR, PPP4R2, SARDH, FRAT1, FUT4, LOC57399, YIPF5, RNF141, RYBP, PLEKHA2, TRANK1, GCAT, FBXO4, CDHR5, TBK1, PRKAR2A, MTMR3, UPK3A, RAPGEF2, HNF1A, BCL2L11, PTPRJ, CPA1, SPACA1,
SLC66A3, GPR68, R3HCC1L, TRAF1, USP36, HUNK, PREP, ACOT9, PRRX2, GTF2E1, H2BC11, CELA3B, INS, FBXO22, LLPH, ZNF16, NR2F6, HTR7, RLBP1, SNCG, MRPS12, CBLB, BMP8B, UBXN7, POT1,
MAP4K4, FAAH, AFG2B, EPPK1, KCTD20, CEP63, MYCN, PKLR, FBXW11, LOC647070, SH2D3C, KANSL2, PLEKHO2, STAM2, MIS18A, RPL17, PRKRIP1, KMT5A, BTC, ETFA, USP13, FAIM, SENP2, NCK1, DDT,
CYP2A7P1, CELA2A, TSPYL5, ZNF24, GPC1, MSH3, MLL4, SLC16A8, PPP4R4, EXOSC1, BCOR, POU2F1, SIRT5, NDUFV1, TAOK2, PNMT, PPARA, PACS1, ARNT, SLC52A1, APOE, SF3A2, GRIK1, LGMN, HDGFL3,
SAP130, ANGEL1, CPT2, PIK3CG, HS3ST3B1, SMAD4, XYLB, VSX1, TRIM31, C1orf50, P2RX2, FH, ADNP, LAMB4, FGF7, CRACDL, SMAD9, CD207, HOXC11, SMA4, SCYL2, NTRK3, ZSCAN32, RBFA, NHEJ1

Down-regulated or lower (300):
GTF2A2, PCNP, SLC22A11, MATK, ZNF365, MTOR, FAF2, MYH2, DPF1, ULK4, RNF185, CSF3R, PRPS1L1, AKAP8, NOP16, KRT36, RAP1GAP2, ABHD5, SYNJ2, MYO19, STUB1, HCFC1, CCND3, OBSL1, ENDOU,
H2BC13, GNAS, CHN2, BIN2, C13ORF41, FOXN3-AS2, SNRPB2, TLX3, LTA, FASTK, CLEC4E, GRN, GPR171, RPL4, SUN2, DLEU2, PHEX, GMEB1, URB1, SMUG1, CTCF, DIS3, PAK2, ERCC3, SNAI1,
TFAP2C, FADS1, KRT23, RBP3, BTN1A1, ADAM17, IRF8, OTUD4, CRBN, H4C1, COPS6, RARB, FANCA, NFIX, HNRNPH3, SLC9A6, GCM1, TTLL5, TNFSF12, CRNKL1, S1PR5, PRMT2, ASIC2, LOC100507424, TAS2R13,
NAA80, GSTA3, MRPL57, ARHGAP22, CYP2A7, DUOX2, COL19A1, VDAC3, USPL1, TBC1D5, FGF23, GRK6, PPP1CB, STK38, DLGAP2, AGER, NAA11, MCM3AP, DDX5, FAM186A, SLC25A42, CRYBG2, PHLPP2, OXT, HRH2,
PSMA2, CHRM4, SLC18A2, OR2S2, MAS1, ANKRD36B, TLK2, ZNF385D, ANKFY1, ASIC4, TEX13B, CAMK2N1, NMBR, ZNF165, IVL, SCGB1D2, DKK4, NOL10, ESPL1, CLCN6, ATR, RRS1, LSAMP, GET3, IDS,
USP34, RRH, MICU2, PART1, GPATCH4, NTAQ1, N4BP2L1, ABCA6, ATP2A1, OSGIN2, ATP6V1G2, LINC03124, GPR135, ADCY6, PAXBP1, EXOSC2, PFKFB4, MYOZ3, MGAT5, XCR1, AMT, LOC100131825, DELE1, MYCBP2, SLC6A5,
RBM19, TPI1, GDF15, CRYGB, DOC2A, GGCT, F10, MEPE, HRH3, OR1G1, JUNB, CT55, PYGO1, MGAT1, TMEM74B, HOXC5, FAAP100, MAN1A2, GSTM4, SLC39A1, SNTB2, MYRIP, TOMM70, CLUL1, DDAH1,
IK, MED13, MAZ, KISS1, BTN2A3P, ADAM2, MASP1, DNAI1, CA5B, UBQLN3, KRT19P2, NSUN7, SH2B1, F2RL3, PPP3CA, PROZ, SYN3, ZNF235, HNF4A, MYO7B, OR5I1, GLMN, AKR1A1, MYH7, SPON2,
TTC22, KATNBL1, NAB1, TOP3A, RBM4, AIFM1, GPR50, UNKL, NBPF10, KPNA3, TPD52L1, SCN1B, PFDN6, EIF5, TIAM2, FOXE1, MAPK10, GLP2R, SMARCD1, TRAPPC8, SCAMP5, GSC2, MT4, EXOC6B, CCDC28B,
DNAH2, CAMK4, NRDE2, LILRA4, ITPKA, PAGR1, FRS3, UTP25, MS4A5, OR7E36P, ZNF354A, S100A5, DRG1, GFOD3P, VIPR1, CD14, IGSF3, SLC6A20, TBC1D2B, SLC11A2, NDUFA9, CHAF1B, KRT84, MPL, NPTX1,
YIPF4, COG2, CSAD, ZNF207, AAK1, KRTAP5-9, OR1A1, GNLY, C3orf18, TMPRSS4, GALNT14, PRY, TGFBI, H2BC17, RPL23, PPP3CB, EPHB3, PPP1R12A, CIC, GRINA, IGKC, SLC25A10, BTG4, WASHC4, PDLIM3,
FMO4, HOXD9, SCN10A, SHOX, CTNNA1, KRT32, CTAGE11P, NEURL1, SPSB1, ARMC9, HK2, GPATCH8, PPFIA4, ITSN2, SLC9A5, PLAA, ZBTB14, CNR2, PSMB1, LINC02249, SPAG7, GRK3, FSHR, MYCNOS, FN1
